Organism: Homo sapiens
Source: Harmonizome dataset CMAP Signatures of Differentially Expressed Genes for Small Molecules
Set type: small molecule perturbation
Association: gene-small molecule associations by differential expression of gene following small molecule perturbation
Measurement: gene expression by microarray

Increased expression (99):
MPDZ, CLIP1, SCYL2, ARPP19, IL1RAP, LRRC14, ZNF473, CLDN3, PRNP, HERC4, PRMT2, HNRNPD, TGM2, HIC2, TNKS, OVGP1, PICALM, TRIM14, ERG28, PAICS, AP1AR, NHEJ1, GPHN, RUNX1, MPZL1,
RHOBTB2, F2RL1, CRTC1, NPRL3, PHC1, FBN2, GDE1, SPTLC2, NFIB, AP2A2, MECR, CALU, SENP6, FH, PITPNM1, DBT, BMPR1A, LYPLA2, NCK1, TSKU, MAGEF1, TMEM230, PSAT1, POLR2D, RNF24,
HOOK1, RAPGEF5, CORO2A, KIF16B, PLEC, CCNL2, TSPAN4, CASKIN2, CNTNAP2, NSD2, KDM4C, CPQ, TEDC2, GPM6B, PRKDC, MACF1, AP1S2, ANXA10, ZNF148, USP22, USB1, COMMD10, SUPT20H, CALD1, KIRREL1,
ZNF180, TMEM231, ARVCF, ENO1, DNAJB4, PDE4DIP, MAP3K9, PIGL, TMCC1, SF3A1, PDCD4, RNF126, RPL31, DOCK10, RBFOX2, TFDP2, RPS6KB1, MSH6, LSM4, ZBTB1, SMG7, CCNE2, UBE4B, DMAC2L

Decreased expression (98):
ZNF165 DBF4B RPL13P5 TUBA3C CHST10 IRAK4 AP1G2 MXD3 LMBR1L CST4 MRM1 PCYT2 PMCH CDCA3 MACO1 PCDH12 CCNT1 ZNF701 NT5DC3 BICRA XRCC1 TMC5 MILR1 RIGI PRR15L
CLCA1 SPAG4 PODNL1 H1-0 TROAP IL1RAPL2 H1-4 KIF20A ZBTB22 GUCY1B2 ENTPD3 SPOUT1 H4C3 TRPM2 DEPDC1 POLR1HASP PMCHL1 DLGAP5 CDK3 NCAPD2 GCNT2 MUC3A CHST11 WFDC2 PIMREG
H1-3 MMRN2 IGFLR1 ERAP2 SAMD9 DMBT1 ULK1 PPP6R3 C9orf40 TAF15 WDR13 BPNT2 FGL1 MTCH2 XYLT2 INF2 WDR91 ME3 ALPK1 NFKBIL1 CENPE TAP1 PIGG TAOK1 TRAPPC14
MST1R SMUG1 H2BC21 LOC202181 SIRT2 ASB7 TMEM132A CRYL1 SPRR2B MMP13 H2AC14 TMC7 VPS33A CUL9 CNKSR2 DDIT3 PSRC1 TACC3 LRRK1 UNC13A PDE12 CCZ1B DSPP

Gene set: PNU-0293363-6568
